Set: Pitavastatin (Calcium)_HepG2/C3A
Species: Homo sapiens
Database: Harmonizome dataset Tahoe Therapeutics Tahoe 100M Perturbation Atlas
Description: Pitavastatin (Calcium) perturbation in HepG2/C3A cell line (Tahoe Therapeutics)
Set type: drug perturbation
Association: gene-drug perturbation associations by differential expression of gene following drug perturbation
Measurement: gene expression by RNA-seq

Increased expression (100):
- DSPP (dentin sialophosphoprotein)
- ATXN1 (ataxin 1)
- DST (dystonin)
- SPTBN1 (spectrin beta, non-erythrocytic 1)
- SAMD4A (sterile alpha motif domain containing 4A)
- APOB (apolipoprotein B)
- PEG3 (paternally expressed 3)
- FNDC3B (fibronectin type III domain containing 3B)
- LRMDA (leucine rich melanocyte differentiation associated)
- ERRFI1 (ERBB receptor feedback inhibitor 1)
- PLOD2 (procollagen-lysine,2-oxoglutarate 5-dioxygenase 2)
- EXT1 (exostosin glycosyltransferase 1)
- TRIO (trio Rho guanine nucleotide exchange factor)
- SCD (stearoyl-CoA desaturase)
- GBE1 (1,4-alpha-glucan branching enzyme 1)
- MYH9 (myosin heavy chain 9)
- AKAP12 (A-kinase anchoring protein 12)
- DTNA (dystrobrevin alpha)
- ZBTB20 (zinc finger and BTB domain containing 20)
- TF (transferrin)
- ITGAV (integrin subunit alpha V)
- ACSL3 (acyl-CoA synthetase long chain family member 3)
- FN1 (fibronectin 1)
- MACF1 (microtubule actin crosslinking factor 1)
- AGAP1 (ArfGAP with GTPase domain, ankyrin repeat and PH domain 1)
- ENAH (ENAH actin regulator)
- ENO1 (enolase 1)
- KLF6 (KLF transcription factor 6)
- KYNU (kynureninase)
- AHNAK (AHNAK nucleoprotein)
- JMJD1C (jumonji domain containing 1C)
- LMCD1 (LIM and cysteine rich domains 1)
- SLC41A2 (solute carrier family 41 member 2)
- EPAS1 (endothelial PAS domain protein 1)
- AFDN (afadin, adherens junction formation factor)
- SDC4 (syndecan 4)
- SORL1 (sortilin related receptor 1)
- HS2ST1 (heparan sulfate 2-O-sulfotransferase 1)
- ARHGAP21 (Rho GTPase activating protein 21)
- DSCAM (DS cell adhesion molecule)
- MDM2 (MDM2 proto-oncogene)
- LPP (LIM domain containing preferred translocation partner in lipoma)
- MYO5B (myosin VB)
- PHLDB2 (pleckstrin homology like domain family B member 2)
- FLNB (filamin B)
- PTP4A1 (protein tyrosine phosphatase 4A1)
- CDKAL1 (CDKAL1 threonylcarbamoyladenosine tRNA methylthiotransferase)
- DUSP16 (dual specificity phosphatase 16)
- GAREM1 (GRB2 associated regulator of MAPK1 subtype 1)
- GK (glycerol kinase)
- DAAM1 (dishevelled associated activator of morphogenesis 1)
- SUPT3H (SPT3 homolog, SAGA and STAGA complex component)
- GALNT2 (polypeptide N-acetylgalactosaminyltransferase 2)
- GRB10 (growth factor receptor bound protein 10)
- RHOB (ras homolog family member B)
- LRRTM4 (leucine rich repeat transmembrane neuronal 4)
- IGF2R (insulin like growth factor 2 receptor)
- MSI2 (musashi RNA binding protein 2)
- AKAP13 (A-kinase anchoring protein 13)
- ZNF644 (zinc finger protein 644)
- TGFBI (transforming growth factor beta induced)
- RNF213 (ring finger protein 213)
- PSME4 (proteasome activator subunit 4)
- PLIN2 (perilipin 2)
- PTTG1IP (PTTG1 interacting protein)
- LRRFIP1 (LRR binding FLII interacting protein 1)
- MAP1B (microtubule associated protein 1B)
- FMNL2 (formin like 2)
- BAZ2B (bromodomain adjacent to zinc finger domain 2B)
- PTPRK (protein tyrosine phosphatase receptor type K)
- PHF3 (PHD finger protein 3)
- JAK1 (Janus kinase 1)
- ZFAND3 (zinc finger AN1-type containing 3)
- MRTFA (myocardin related transcription factor A)
- ABTB2 (ankyrin repeat and BTB domain containing 2)
- ELL2 (elongation factor for RNA polymerase II 2)
- TNS1 (tensin 1)
- MARCHF3 (membrane associated ring-CH-type finger 3)
- EIF3A (eukaryotic translation initiation factor 3 subunit A)
- ANKRD12 (ankyrin repeat domain 12)
- TTC28 (tetratricopeptide repeat domain 28)
- ZHX2 (zinc fingers and homeoboxes 2)
- GPAM (glycerol-3-phosphate acyltransferase, mitochondrial)
- JUN (Jun proto-oncogene, AP-1 transcription factor subunit)
- UBR4 (ubiquitin protein ligase E3 component n-recognin 4)
- MALRD1 (MAM and LDL receptor class A domain containing 1)
- SIPA1L1 (signal induced proliferation associated 1 like 1)
- CD109 (CD109 molecule)
- SMG1 (SMG1 nonsense mediated mRNA decay associated PI3K related kinase)
- HIVEP2 (HIVEP zinc finger 2)
- ELF2 (E74 like ETS transcription factor 2)
- CTNND1 (catenin delta 1)
- FAM107B (family with sequence similarity 107 member B)
- TMEM181 (transmembrane protein 181)
- CEMIP2 (cell migration inducing hyaluronidase 2)
- AUH (AU RNA binding methylglutaconyl-CoA hydratase)
- RORA (RAR related orphan receptor A)
- YME1L1 (YME1 like 1 ATPase)
- TM4SF1 (transmembrane 4 L six family member 1)
- RALGAPA2 (Ral GTPase activating protein catalytic subunit alpha 2)

Decreased expression (100):
SERPINA1, IGF2, SERPINE1, MT2A, TIMP1, MAML2, RPS6, HSP90B1, GAPDH, RPL37A, RPS12, RPLP1, FTL, ITGA2, EML4, SERPINA3, HMGA1, RPL37, DLC1, VPS54, CCL20, SLC2A3, ITGA1, RPS19, PKP4,
PLCB1, CRLS1, RPL35A, RPL34, RPL26, APOA2, NKD1, RPL11, RPLP0, RPS8, RPS14, RPLP2, AHSG, NAP1L1, SETD5, EGR1, ABTB3, RPL23, RPS21, POTEF, CPE, LOC112694756, PRAG1, RPL30, RPL5,
P4HB, RBM25, CNKSR3, SLC6A14, PDIA3, ACTG1, C3, GMDS, FAT1, FTH1, HSP90AA1, ACSL4, VEZT, EIF1, RPL9, RPL12, RPL28, CAMK2N1, RASGRF2, APOH, RPL31, CCN2, RPS3, RFX7, PABPC1,
RACK1, PFN1, HSPD1, WDR45B, ROCK2, RPS24, EPB41L2, CTNNB1, RPS10, ARHGAP18, CDC7, CST3, DCBLD1, APLP2, ARHGAP9, TRA2A, RPL27A, SRRM1, NFKBIA, APOE, EEPD1, PTBP3, FRMD5, GNAQ, TFPI
